AKT2 knockdown 96h MCF7
Homo sapiens, Enrichr library L1000 Kinase and GPCR Perturbations

Set type: genes differentially expressed after knockdown, knockout, mutation or overexpression of the named gene
Resource: https://clue.io/

Up-regulated or higher (300):
NFASC, ZNF451, DDR1-DT, MAP2K5, QPCTL, DOCK9, TRMT9B, SOX21, ROBO4, PDCD5, APOL5, SPTBN5, CRYGB, GCM1, UBTD1, HIF3A, BAZ2A, ZC3H7B, OR7C1, GIPR, GFM1, CYRIB, ARHGEF15, LPA, ERC1,
DUSP9, PAX8, MKRN3, H2BC13, AGRN, R3HDM1, RCVRN, ATXN7L1, GABRR2, MSL3, PRPF3, PADI3, FDFT1, LTB4R2, CHAT, PDIA2, BCL2L14, ZNF362, SRPK2, AGAP2, RAB3IL1, TLR4, DIAPH2-AS1, DBT, RPS15,
SLC48A1, PIN1P1, RPL7, TBKBP1, ANKRD46, OR3A3, PDE6A, NEURL1, SEMA7A, REN, GPR157, AAK1, SLC25A6, DYM, OSBPL2, DNAH2, PHF24, RYR3, PSG11, MMS19, PTEN, UBE2D2, CIAO2B, LOC100507164, FAM50B,
OR1A1, UGP2, CANT1, BTBD7, MTNR1A, RPL24, SPIN2A, FLJ20712, BZW2, KEL, UBC, KRT19P2, SEC14L5, CCDC71, TPT1, C8ORF60, PRKD3, COPE, CYP2C9, CNTN2, GJA5, KRT84, CCN6, KRT8, DLGAP1,
PDZD7, SLC19A4P, WARS2, TEX11, TMEM212, G6PC2, TCP10L, PTPRT, IL1RAPL1, THAP4, PES1, SCN2B, SLC28A1, IGSF9B, ZFHX2, HLA-DRB4, ADGRD2, AFF2, TTC22, RPS6, RPL29, MANBA, IMP4, MCF2, NEU2,
TBC1D22A, CCDC25, FFAR3, RREB1, LOC729164, CLUHP3, BRD7P3, RPL30, EPS15L1, MAS1, MYCN, OR2H2, WSCD2, TUBA8, MYH8, MPPED1, SLC4A2, NPFFR1, SCARB1, GML, OR12D3, KRTAP5-9, NOVA2, MRPL35, OPRM1,
CHST5, GPATCH4, CYP2U1, GLRA1, AVPI1, HOXD11, MAST1, ARHGAP24, TEC, C13ORF41, C9ORF38, PCDHGA8, IFNA10, RPL11, FLJ42627, NPHP4, NRIP2, AFDN, FICD, HOXA3, KRT19, BTN2A2, TSHZ2, LRRC3, TBR1,
DAB1, SRSF8, PLAAT2, SLC38A10, CAMK2B, IL22, RPL23A, SOX18, AKAP9, GPR45, TRPV5, MAPK8IP2, RGS6, OCLM, SCN10A, COL6A3, RARB, TNNT3, SCUBE3, CD46, H4C7, GRIA3, LOC100131532, SDK2, SAA3P,
CD22, BIN3-IT1, VEZT, SH2B2, HIC1, TACR1, TAF1, RPS4X, NCOR2, PTRH2, TMC7, FMOD, PCDHGB5, DDX21, RASL11B, OR7A10, PIAS3, CDK20, CKMT2, GABRQ, KIF5A, EXO5, LOC100131510, ATG10, ARL4D,
EGOT, GBF1, PRR34, MAP2K7, KCNC2, C14ORF56, MBD2, ARPIN, ATOH1, PLCH2, SNRK, CEP162, EPB41L5, ACOT8, TBX6, ELP6, GTF3C2, TNFSF8, PRPH2, TBX4, TULP1, SIGLEC8, PTMS, ANKMY1, AJAP1,
MROH9, GRM7, VPS53, TSNAXIP1, GOLGA4, URB1, FCRL2, LLPH, RDH16, HIGD1B, GPR162, PCDH12, B3GALT5, XCR1, PGLYRP4, CAPN9, TAP2, RPS24, SIRT4, ZNF696, F10, CDH9, PIGQ, ACTN2, APC,
PNPLA4, RPS27, EDA, TSPY1, TMEM59L, INO80D, SIRT7, MYF5, ATG16L1, SCRG1, VASH1, ALDOA, CCNK, MTO1, ANP32A-IT1, MRPS11, GARRE1, THTPA, RPL13A, LSS, ZNF688, DYRK1B, OR2F1, H2BC7, CCDC30

Down-regulated or lower (300):
ABHD2, CATSPERB, PBX2, UQCRH, PTPRJ, LMBR1L, RBBP9, PRO2012, FBXO24, ZNF174, OPRL1, SOX11, TCL6, UEVLD, NISCH, IL5RA, INPP1, RBMXL2, LGALSL, SNTB2, PDPR, MTNAP1, DDX28, HS3ST3B1, RACGAP1,
GMEB1, EPB41L2, ZNF197, CGGBP1, ACD, FOXM1, DPY19L1P1, WTAP, AMBN, TOR1A, PSME4, RESF1, CRYBB2, SLC5A12, MEX3D, FAM182B, PAX3, DRD3, CD300C, ARSB, CDC14A, STEEP1, PIWIL1, PKNOX1, PEX16,
TMEM156, PYGO1, PCDHB1, LSM6, CEP170B, CRHR2, PSPN, GNS, MUC8, SENP2, WWTR1, ICMT, POLR2L, CTCF, SLC6A16, SLC35B1, WDR25, MAGOH2P, MED16, CSTF2T, LRRC14, C2orf72, CCZ1, ADPRH, TRAM1,
H4C13, SCAND2P, USP46, ZCCHC4, SPEN, CEBPE, TBL1Y, LUZP4, HEXA-AS1, ARMC7, EHMT2, SMARCAL1, SCEL, TIAM1, KRT35, PPP2R5E, ZNF384, SF3A3, JAK3, NSL1, TNFRSF4, B3GALT1, IFNA8, CYLC2, CDH20,
CPNE7, RBM48, UTF1, HLCS, PSORS1C1, TUBBP5, TTC4, LINC01565, SGCD, E2F6, PCDHA2, PTGIS, CCT8L2, SCAND1, SPATA1, THPO, NPAP1, DSTNP2, C9orf40, GLRA3, ZNF239, ZNF142, SLC25A42, KCNB2, DIAPH3,
KCNQ4, TERF1, CDON, AP1AR, PCDHB8, CSDE1, POLR2D, EDRF1, MBTPS2, ZBTB14, SCNN1D, IGLV6-57, FOXD2, SLC4A10, LPAR2, RNF31, MLNR, PHF2, PMFBP1, PCDHB17P, INPP5J, ADCY10, DELEC1, PIDD1, ZNF41,
RANBP2, NUP62, ZMYM4, MORC1, IL17A, BRPF1, MFN1, CTAGE1, CHMP4A, MARK2, PHAF1, YBX3, GMEB2, HCN4, HMGB1, MRPL11, HMCES, INTS12, NRF1, DOCK5, PIGH, FOXE3, ANAPC1, ZNF267, NUP160,
PTCD1, HMOX2, CTDP1, ICAM1, FGF6, TLL1, VHL, RPLP0, RIPK2, THOC1, NUP85, FOCAD, CDY1, HNF1A, PECR, MTA1, PTTG2, RFPL2, CEP250, LOC441601, SLC35A2, PHKG2, GTPBP10, DUX4L8, RRP8,
ZKSCAN5, INPP5E, MOS, CATR1, LMTK2, PPP1R2C, FAM66D, PIK3R4, KLHL7, BFSP2, NCK1, BTBD3, EIF4G2, CTLA4, RPH3A, DOT1L, MEAF6, SENP5, OR7E87P, HPSE2, POU4F3, GNL3LP1, CEP85, CDK13, MCPH1,
TEX28, PLA2R1, WDR55, SLC13A2, MAP3K9, NT5DC2, NEUROD4, FZD2, CRCP, EIF4EBP2, BBS7, ABO, CSPG5, IRGC, LSM5, LMAN1L, RNF14, PPEF2, SMG7-AS1, PLK4, TMPRSS2, TAS2R8, RPAIN, HUS1, NTN3,
LIMK1, H2AX, LHCGR, IL27RA, CFAP68, GNAT3, PLPBP, ZBTB3, SAP30L, TMEM238L, SLC25A21, ZNF672, CLK2, RPL36AL, ZNF576, MIS18A, HTN3, IQSEC3, USP33, CHRNB3, CLDN15, LRIT1, TACR3, GNA11, LBX1,
MUS81, RNF126P1, UBE2V2, MYO10, MED31, SSTR1, ITGB1, STMN1, STAU2, TCF3, SOX1, LMNB2, RPL3, LSR, SOX14, RGR, PRPS1L1, HTR7, KLHL36, IGHG1, APH1A, ZBTB39, POLQ, RFC4, EEF2
